Fedratinib (hydrochloride hydrate)_AsPC-1
Homo sapiens, Harmonizome dataset Tahoe Therapeutics Tahoe 100M Perturbation Atlas

Fedratinib (hydrochloride hydrate) perturbation in AsPC-1 cell line (Tahoe Therapeutics)

Set type: drug perturbation
Association: gene-drug perturbation associations by differential expression of gene following drug perturbation
Measurement: gene expression by RNA-seq

Increased expression (100):
- POTEF (POTE ankyrin domain family member F)
- SDC4 (syndecan 4)
- PABPC1 (poly(A) binding protein cytoplasmic 1)
- NDRG1 (N-myc downstream regulated 1)
- ACTG1 (actin gamma 1)
- BAIAP2L1 (BAR/IMD domain containing adaptor protein 2 like 1)
- FLNB (filamin B)
- TPM3 (tropomyosin 3)
- APLP2 (amyloid beta precursor like protein 2)
- GAPDH (glyceraldehyde-3-phosphate dehydrogenase)
- MYL6 (myosin light chain 6)
- BNIP3L (BCL2 interacting protein 3 like)
- RIOK3 (RIO kinase 3)
- UBA6 (ubiquitin like modifier activating enzyme 6)
- LDHA (lactate dehydrogenase A)
- EZR (ezrin)
- MBOAT2 (membrane bound glycerophospholipid O-acyltransferase 2)
- UBC (ubiquitin C)
- ATP2B4 (ATPase plasma membrane Ca2+ transporting 4)
- PCBP2 (poly(rC) binding protein 2)
- ASAP2 (ArfGAP with SH3 domain, ankyrin repeat and PH domain 2)
- DSPP (dentin sialophosphoprotein)
- FAM107B (family with sequence similarity 107 member B)
- ITGA2 (integrin subunit alpha 2)
- ARRDC3 (arrestin domain containing 3)
- BZW1 (basic leucine zipper and W2 domains 1)
- PICALM (phosphatidylinositol binding clathrin assembly protein)
- MCL1 (MCL1 apoptosis regulator, BCL2 family member)
- ITPRID2 (ITPR interacting domain containing 2)
- ITGA6 (integrin subunit alpha 6)
- CAPRIN2 (caprin family member 2)
- EIF1 (eukaryotic translation initiation factor 1)
- DIAPH1 (diaphanous related formin 1)
- RCOR1 (REST corepressor 1)
- AHNAK (AHNAK nucleoprotein)
- AKAP13 (A-kinase anchoring protein 13)
- AKAP12 (A-kinase anchoring protein 12)
- EIF4A2 (eukaryotic translation initiation factor 4A2)
- KDM2A (lysine demethylase 2A)
- HERC4 (HECT and RLD domain containing E3 ubiquitin protein ligase 4)
- UBE2R2 (ubiquitin conjugating enzyme E2 R2)
- LAMC2 (laminin subunit gamma 2)
- DHRS9 (dehydrogenase/reductase 9)
- HNRNPA1 (heterogeneous nuclear ribonucleoprotein A1)
- GLS2 (glutaminase 2)
- ADAM9 (ADAM metallopeptidase domain 9)
- EEF1A1 (eukaryotic translation elongation factor 1 alpha 1)
- OGA (O-GlcNAcase)
- SNX9 (sorting nexin 9)
- HSP90AB1 (heat shock protein 90 alpha family class B member 1)
- SGMS2 (sphingomyelin synthase 2)
- MSN (moesin)
- B2M (beta-2-microglobulin)
- EEF2 (eukaryotic translation elongation factor 2)
- SPAG9 (sperm associated antigen 9)
- ZSWIM6 (zinc finger SWIM-type containing 6)
- MYH9 (myosin heavy chain 9)
- ATP13A3 (ATPase 13A3)
- NR3C1 (nuclear receptor subfamily 3 group C member 1)
- IQGAP1 (IQ motif containing GTPase activating protein 1)
- ASPH (aspartate beta-hydroxylase)
- SPTBN1 (spectrin beta, non-erythrocytic 1)
- EMP1 (epithelial membrane protein 1)
- KRT8 (keratin 8)
- UGCG (UDP-glucose ceramide glucosyltransferase)
- PGK1 (phosphoglycerate kinase 1)
- LRRFIP1 (LRR binding FLII interacting protein 1)
- DSCAM (DS cell adhesion molecule)
- CTNNA1 (catenin alpha 1)
- ARIH1 (ariadne RBR E3 ubiquitin protein ligase 1)
- VIM (vimentin)
- COPA (coat protein complex I subunit alpha)
- TMF1 (TATA element modulatory factor 1)
- DNAJC5 (DnaJ heat shock protein family (Hsp40) member C5)
- UBE2H (ubiquitin conjugating enzyme E2 H)
- P4HA1 (prolyl 4-hydroxylase subunit alpha 1)
- WASF2 (WASP family member 2)
- CYP51A1 (cytochrome P450 family 51 subfamily A member 1)
- SMNDC1 (survival motor neuron domain containing 1)
- RALGPS2 (Ral GEF with PH domain and SH3 binding motif 2)
- MMP1 (matrix metallopeptidase 1)
- CAP1 (cyclase associated actin cytoskeleton regulatory protein 1)
- MXD1 (MAX dimerization protein 1)
- NPM1 (nucleophosmin 1)
- ANXA1 (annexin A1)
- CTSB (cathepsin B)
- PJA2 (praja ring finger ubiquitin ligase 2)
- SFTPA2 (surfactant protein A2)
- P4HB (prolyl 4-hydroxylase subunit beta)
- TLN1 (talin 1)
- SCD (stearoyl-CoA desaturase)
- TM9SF3 (transmembrane 9 superfamily member 3)
- CCDC88A (coiled-coil and HOOK domain protein 88A)
- AGO2 (argonaute RISC catalytic component 2)
- GRB10 (growth factor receptor bound protein 10)
- LOC112694756 (uncharaterized LOC112694756)
- EIF3A (eukaryotic translation initiation factor 3 subunit A)
- FAM13A (family with sequence similarity 13 member A)
- MINDY2 (MINDY lysine 48 deubiquitinase 2)
- ETS1 (ETS proto-oncogene 1, transcription factor)

Decreased expression (100):
- TMSB10 (thymosin beta 10)
- VCAN (versican)
- PTMA (prothymosin alpha)
- TPT1 (tumor protein, translationally-controlled 1)
- SLC35F3 (solute carrier family 35 member F3)
- PTPRR (protein tyrosine phosphatase receptor type R)
- MYOF (myoferlin)
- PRELID2 (PRELI domain containing 2)
- RRBP1 (ribosome binding protein 1)
- LMO7 (LIM domain 7)
- MAML2 (mastermind like transcriptional coactivator 2)
- F3 (coagulation factor III, tissue factor)
- SP100 (SP100 nuclear body protein)
- DDX60L (DExD/H-box 60 like)
- SLC20A1 (solute carrier family 20 member 1)
- LAMB3 (laminin subunit beta 3)
- S100A10 (S100 calcium binding protein A10)
- CEACAM6 (CEA cell adhesion molecule 6)
- CD55 (CD55 molecule (Cromer blood group))
- RPS24 (ribosomal protein S24)
- IRF1 (interferon regulatory factor 1)
- FOXO1 (forkhead box O1)
- PARP14 (poly(ADP-ribose) polymerase family member 14)
- ZBTB20 (zinc finger and BTB domain containing 20)
- PDE4D (phosphodiesterase 4D)
- FAT1 (FAT atypical cadherin 1)
- RIGI (RNA sensor RIG-I)
- STAT1 (signal transducer and activator of transcription 1)
- KCNK1 (potassium two pore domain channel subfamily K member 1)
- FNDC3B (fibronectin type III domain containing 3B)
- NPSR1 (neuropeptide S receptor 1)
- CDK6 (cyclin dependent kinase 6)
- HNRNPA2B1 (heterogeneous nuclear ribonucleoprotein A2/B1)
- ZNFX1 (zinc finger NFX1-type containing 1)
- ZMYND8 (zinc finger MYND-type containing 8)
- DST (dystonin)
- RPL35A (ribosomal protein L35a)
- MTUS1 (microtubule associated scaffold protein 1)
- RNF213 (ring finger protein 213)
- CEACAM5 (CEA cell adhesion molecule 5)
- INPP4B (inositol polyphosphate-4-phosphatase type II B)
- DIAPH2 (diaphanous related formin 2)
- RPLP1 (ribosomal protein lateral stalk subunit P1)
- OSBPL3 (oxysterol binding protein like 3)
- PLAC8 (placenta associated 8)
- EEPD1 (endonuclease/exonuclease/phosphatase family domain containing 1)
- IER3 (immediate early response 3)
- DDX60 (DExD/H-box helicase 60)
- SERINC5 (serine incorporator 5)
- RPL34 (ribosomal protein L34)
- SQSTM1 (sequestosome 1)
- KRT19 (keratin 19)
- LPP (LIM domain containing preferred translocation partner in lipoma)
- EIF2AK2 (eukaryotic translation initiation factor 2 alpha kinase 2)
- SULF2 (sulfatase 2)
- ITGB8 (integrin subunit beta 8)
- EPCAM (epithelial cell adhesion molecule)
- HMGA2 (high mobility group AT-hook 2)
- GNAS (GNAS complex locus)
- S100A4 (S100 calcium binding protein A4)
- SPATS2L (spermatogenesis associated serine rich 2 like)
- AGAP1 (ArfGAP with GTPase domain, ankyrin repeat and PH domain 1)
- EHBP1 (EH domain binding protein 1)
- TNFRSF10B (TNF receptor superfamily member 10b)
- ERO1A (endoplasmic reticulum oxidoreductase 1 alpha)
- LY6E (lymphocyte antigen 6 family member E)
- PLSCR1 (phospholipid scramblase 1)
- NT5C2 (5'-nucleotidase, cytosolic II)
- RPL37A (ribosomal protein L37a)
- CD2AP (CD2 associated protein)
- HSP90AA1 (heat shock protein 90 alpha family class A member 1)
- NR6A1 (nuclear receptor subfamily 6 group A member 1)
- ROCK2 (Rho associated coiled-coil containing protein kinase 2)
- SLC25A13 (solute carrier family 25 member 13)
- PLAUR (plasminogen activator, urokinase receptor)
- PTPRN2 (protein tyrosine phosphatase receptor type N2)
- PTPRK (protein tyrosine phosphatase receptor type K)
- BRIP1 (BRCA1 interacting DNA helicase 1)
- EXOC4 (exocyst complex component 4)
- SAMD12 (sterile alpha motif domain containing 12)
- IFIH1 (interferon induced with helicase C domain 1)
- ZC3HAV1 (zinc finger CCCH-type containing, antiviral 1)
- RPL11 (ribosomal protein L11)
- ANXA4 (annexin A4)
- MX1 (MX dynamin like GTPase 1)
- NAMPT (nicotinamide phosphoribosyltransferase)
- SMURF1 (SMAD specific E3 ubiquitin protein ligase 1)
- RPS21 (ribosomal protein S21)
- COTL1 (coactosin like F-actin binding protein 1)
- CDC42BPA (CDC42 binding protein kinase alpha)
- AP3B1 (adaptor related protein complex 3 subunit beta 1)
- FTH1 (ferritin heavy chain 1)
- MUC17 (mucin 17, cell surface associated)
- OAS3 (2'-5'-oligoadenylate synthetase 3)
- ELF2 (E74 like ETS transcription factor 2)
- THSD4 (thrombospondin type 1 domain containing 4)
- RHEB (Ras homolog, mTORC1 binding)
- RESF1 (retroelement silencing factor 1)
- ETV6 (ETS variant transcription factor 6)
- ARHGAP12 (Rho GTPase activating protein 12)
